Terbutaline
Homo sapiens, Enrichr library LINCS L1000 Chem Pert Consensus Sigs

Set type: genes differentially expressed after treatment with a drug or compound
Resource: https://maayanlab.cloud/sigcom-lincs/#/Download

Up-regulated or higher (247):
NUP50, MUC16, CYTL1, ALDH18A1, PRG2, SLPI, RARRES1, CBX5, MAGEA6, FGF13, CDC42EP3, PPP1R3C, CXCL9, PLK1, SHCBP1, SPTSSA, KANK1, COL15A1, C3, VWA5A, TNS3, CP, PIP4K2C, SOD3, SLC26A2,
KRT17, ALDH3B2, PRODH, LPAR6, ADO, IDO1, SNAPC5, TCP1, MCCC1, NR3C1, FEM1B, AQP3, IGSF3, TM9SF3, ZNF267, ZNF586, ACVR1B, FAM13A, PLXNC1, DNAJC12, TENT5A, DOCK9, LRPPRC, ACSL5, UBQLN2,
AGPS, EMC7, MXRA5, BCAM, GBP2, MCTP2, GOLM1, LIMS1, HMGN3, CD93, TGOLN2, TOB1, CLEC2B, ACO2, MAOB, ITPR3, SLC20A1, AKR1C2, KYNU, ID1, CDKN1B, PTCH1, UPF3B, GPNMB, GTF3C2,
TMEM45A, ATF3, CHN1, ITM2A, PIR, SMC1A, RGS5, TMX4, VLDLR, PLPP1, PARP2, OSR2, NCK1, STEAP3, MRTFB, CPB1, NOAZFP, TMT1A, MEIS1, TRIM14, IL2RG, SPARCL1, ALDH1A1, ENPP1, TPPP3,
CLDN10, RUNX3, NTRK2, MAP7, EGLN3, IFRD2, RPS6KA5, ZDHHC6, PRKAR1A, GATM, SUV39H1, IGFBP5, OS9, COPS7A, COL2A1, MTUS1, HOXD1, CADM1, ABCC4, NLRP2, REEP1, NR2F2, RNF4, HOXC6, CREBBP,
MCAM, DOCK1, OIP5, PRKD3, CTSC, M6PR, ESPL1, RARA, MPZL2, TOB2, SCGN, ARID4B, ROBO1, TNC, CDK4, CRTC3, VPS13C, RRS1, PCSK1, TBC1D16, PRIM1, GPRC5B, PODXL, WIPF1, NAV2,
FEN1, TM2D3, HNRNPA1, FBXL7, NUAK1, NCSTN, GIMAP6, MIEF1, PRKAR2A, HEY1, GPC3, AKR1C1, NUDT9, FUBP1, WASF2, MED1, PON2, DTL, PEG10, SUSD4, MAP3K5, PIK3CA, KIF18B, OLFM1, USP22,
RHOBTB3, SFRP1, ISOC1, DNAJA3, CPE, CDK2, EDRF1, APOD, METTL1, ABLIM1, LY75, CHP1, E2F8, NUP153, CLU, ASPA, CCDC47, HHEX, ARHGEF3, LSG1, CRISP3, HSPB8, NGRN, FRZB, PHF3,
JARID2, TNIK, ATP1A1, NTS, TCIM, KCNS3, CAV1, LUM, FAM86B1, OLFML2A, CBFB, LUC7L3, GAS1, IRS1, SEC14L1, PVALB, CCNE2, CREB3L2, CLIC4, PGAP3, MAGEA3, HSPA4, CSTF2T, RAP1A, SLC75A1,
PDGFRL, PTGS2, FADD, PARVB, MYCN, ST6GAL1, SMARCA2, ZWINT, LAMA4, NCALD, GOLGA8A, CFH, MDN1, KLHL21, CNOT4, MAF, ACKR3, MSL1, NRCAM, ORC1, VWF, SLC39A8

Down-regulated or lower (246):
NINL, IFI6, KLF6, ALDH1A3, SEC14L2, AKIRIN1, CEACAM8, CTNNB1, CPM, AREG, ALOX5, INAVA, MZB1, EIF1AY, PAK1, LGALS4, PNMA2, OLFM4, PENK, NSG1, CD151, HMGCS1, PKP1, EPN2, AOC1,
MYB, DDIT4, LILRA2, KLF2, NT5C2, VCAN, CEMIP, ANXA11, PPARG, ABHD11, KL, FMO3, TSPYL5, RPL36, ARG1, CEBPG, COL8A1, S100A2, SSR4, PKP3, MXRA7, OAT, IKZF1, RLN1, MGAM,
TMPRSS2, HSPA13, SQLE, PSMD9, SELENOW, SLURP1, DDX3Y, PDLIM5, ABAT, ACTN1, STX1A, PPID, MRPS16, IFI27, TACC1, SLC39A4, PNKP, COCH, EEF1D, EIF3I, CXCL3, DCK, ZNF32, MAOA, SH3YL1,
PTGIS, GRN, F12, SRPX2, JPT1, BBOX1, PLBD1, DSP, FPR1, TINAGL1, PSAP, JMJD6, ISG15, SCML1, FSTL1, BEX1, ANKRD11, AQP4, FCN1, CYBB, ITM2C, GSAP, OAZ1, RAMP1, CLDN3,
ALOX5AP, DZIP1, GPR183, DCAF10, KDM5D, CCNG2, SLC47A1, TOM1L1, RPS4Y1, DHTKD1, RAB11FIP1, UBB, CCNB1, RUBCNL, ECHDC2, PUF60, IL18, IRF7, FABP1, AQP9, PHLDA1, MYH10, CXADR, VPREB1, CYB5A,
RNASE6, KIAA0753, LY6H, WASHC4, POU2AF1, CLIC5, FHL1, INHBA, SYT11, CAPG, EEF1A2, RRAS, TCL1A, IFI30, COL4A3, EFNB2, DNTT, XAF1, PTX3, SIGIRR, BMP4, RP2, LGR5, ADAP1, TM7SF2,
MAP9, SMURF2, TLR4, PRKCZ, RPL26, ANXA3, FCGRT, AHCYL1, FBP1, NFKBIA, FLG, MTMR11, HGF, ZNF91, YPEL1, ACAT2, NT5E, SNRPD2, ITGAM, CTSS, SNAPC1, MYBPC1, AIF1, MMP8, POLR2L,
UPP1, AAMDC, GPSM2, CCNB1IP1, ADH5, CERS6, KRT20, MAB21L1, C5AR1, ENC1, RIOK3, CD52, BLNK, CD9, PALLD, ME1, COX7A1, ALDH2, THBS2, EIF4A1, CLIC1, LDLR, IFT57, TGFBR2, F2R,
AOX1, IDI1, GNAS, MSMO1, DPEP1, PTPRE, BIK, ELOVL4, CYFIP2, DIO1, KRT18, PDLIM2, CRK, EIF5A, USP9Y, APOBEC1, CLIC3, SLC16A4, KRT19, VPREB3, ADA, OXTR, CSRP2, ADORA2B, MYL12B,
STC2, APPL2, POLR1D, CAMK1, PLEKHA1, FBXO11, PRR16, FADS2, SPINT2, MME, NBPF10, FAR2, EREG, GPX1, SOX11, PLAUR, ACOT9, CHIC2, ADGRL2, ALDH3A2, F2RL1
